Organism: Mus musculus
Source: Enrichr library HDSigDB Mouse 2021
Set type: gene signatures collected for Huntington's disease research
Resource: https://www.hdinhd.org/

Genes (774):
Ushbp1, Bhlhe40, Grm7, Alx4, Vnn1, Axdnd1, Smpd3, Fdps, Samsn1, Kcnj14, Arhgap25, Liph, Glra2, Enam, Dpp10, Plekha6, Cyp7b1, Cox7b2, Gabrb2, Ccdc60, Upb1, Tnfsf9, Myh15, Sohlh2, Itih5,
Slc4a10, Dgkk, Sbsn, Gpr132, Ucn2, Prss55, Slc14a1, Prokr2, Pld6, Spock3, Bche, Card10, Rspo2, Ctrb1, Zmiz1, Hs6st3, Alpk2, Atp2b2, Tmcc3, Bmp5, Shisa9, Slc5a12, Mgat4c, Ampd3, Tdrd9,
Kctd12, Cxcr2, Rtl9, Ntrk2, Ttll6, Pgf, Map2, Zp3, Angptl7, Nol4, Hoxc9, Dab1, Osr1, Lrfn5, Tecrl, Cenpa, Klrb1b, Adra2a, Rfx8, Gprin3, Naa12, Eya1, Vstm2a, Ace2, Kcnc2,
Cyp26c1, Skida1, Itpr2, Lingo2, Lypd8, Cavin3, Rgs7bp, Galnt9, Psapl1, Cfap47, Myl9, Mlip, Kcnh7, Stx11, Sim2, Ferd3l, Klhl34, Kcnq2, Tnr, B3gat2, Slc4a8, Hoxb9, Hoxb4, Tnfaip8l2, Grhl3,
Neto1, Ano3, Clvs1, Fzd10, Ppp2r2b, Fcer1g, Drc11l, L1cam, Fat3, Mn1, Ano4, Gria4, Plac8l1, Ccdc152, Scn3a, Lypd1, Marchf11, St18, Slc2a9, Bgn, Tfpi2, Cadm2, Tmem269, Ppfia2, Lrrc7,
Ccl5, Tmt1b, Omg, Gpr158, Frem2, Spc25, Xkr4, Unc5a, L3mbtl4, Ccdc27, Fat4, Cyp46a1, Vwc2, Gnao1, Clcn6, Mstn, Slc35f1, Gsc, Dgkb, Rasip1, Cd74, Dnah12, Il17c, Apoc1, Hoxb2,
Nme8, Hand1, Acvr1c, Fign, Oscar, Ndst4, Fads2, Apod, Mei4, Zpld1, Smim18, Epb41l3, Myom1, Igfbp7, Fgf12, Abcc2, Gkn2, Gata3, Icam1, C7, Upp2, Mfng, Nfatc2, Parvg, Il12a,
Lingo1, Esrrg, Zic4, Npy2r, Mc4r, Inpp4b, Slc38a4, Pof1b, Lrrtm4, Pcdha9, Cdc50b, Rab3c, Adgrg2, Depp1, Syt4, Dnah6, Crh, Ncf2, Slc26a4, Grm1, Cacna1h, Asic5, Galnt17, Filip1, Slitrk6,
Stmn2, Sema3a, Lpar5, Tpte, Hoxc8, Kcng3, Aff2, Mageb4, Zscan10, Slc35f3, Tnnc2, Oprm1, Mfsd2a, Tmem37, Lxn, Ly6g6f, Pcdha10, Csrnp3, Hoxa9, Nat1, Ccbe1, Dlgap1, Cacna1g, Frk, Erc2,
Tmtc1, Tenm1, Serpine1, Hoxc6, Grid2, Acot11, Gpr135, Aen, Nsg2, Nmbr, Ccdc13, Rims4, Unc79, Scara5, Foxd2, Adcy8, Trib1, Dnali1, Lgi3, Hoxc11, Klrc1, Cdh10, Unc80, Top2a, Aqp3,
Kcnt2, Hoxd10, Pdgfb, Sphkap, Naaladl1, Cacnb2, Hoxd12, Disp1, Fgf9, Fut8, Heatr4, Dhcr7, Epha6, Gucy1a2, Hoxd13, Hoxd1, Pdk4, Gabrg2, Dsc1, Cthrc1, Atoh1, Marco, Hormad1, Etv1, Siglecl2,
Olfm3, Lmo3, Fgf5, Kcnb1, Ankrd7, Mast4, Ambn, Igfals, Nyap2, Cass4, Ednra, Tgm1, Myocd, Sez6, Grin3a, Klf14, Kcnk1, Ccn5, Ptger4, Txndc5, Slc35f4, Itgb8, Hoxb8, Gpr155, Gdnf,
Ct55, Adra2c, Pcdhgb4, Cdk15, Elavl4, Mir1224, Epha5, Mab21l1, Lrfn2, Tmigd3, Pde9a, Pkib, Cxcr1, Hoxb3, Npy6r, Syce2, Pax3, Tyrp1, Trpc6, Mvd, Ppp1r36, Evi2, Dock2, Iqcj, Gal3st1,
Trabd2b, Clec3b, Nova1, Thsd7a, Epha8, Slc6a12, Serpini1, Hmmr, Aspdh, Cdh9, Myrip, Nmb, Hoxa10, Ephb1, Evx1, Ppp1r14a, Kcnv1, Gdf5, Lrrc1, Ulbp1, Acat2, Srrm4, Sorcs3, Foxs1, Tfrc,
Chst5, Ndst3, Dusp2, Tox3, Orc1, Naaladl2, Vtcn1, Efhd1, Gjd4, Cnn1, Ostn, Hecw2, Krt19, Glra3, Sstr2, Rergl, Pgbd5, Slc27a6, Otogl, C1qtnf3, Gdf15, Maob, Glra1, Ccdc178, Fgf20,
C4b, Relb, Tmc4, Fshr, Klhl1, Gpr34, Col9a1, Ddx43, Lgr6, Ifitm10, Ifitm2, Csf3, Gjd2, Myo1h, Nsun7, Hcn1, Gjc2, Hoxc4, Cplx2, Insyn2a, Angptl1, Cacna2d3, Scg3, Il7r, Slitrk1,
Lcn9, Gabra2, Gpm6a, Il18, Tnfsf13b, Pcdh11x, Tmem108, Sla, Tafa1, Hoxc10, Gria2, Tmem81, Clcn2, Dennd1c, Chrnb2, Gpr141, Isl2, Tbx5, Tmprss15, Ppp1r1c, Pomc, Dnah11, Ksr2, Pth, Ifitm1,
Ankrd22, Lhfpl3, Ankrd2, Clvs2, Xkr9, Ccdc68, Col8a2, Nptx2, Grik1, Mtcl1, Ccdc150, Rasgrf2, Scg2, Lrat, Elavl2, Robo4, Unc5c, Gldn, Colec11, F5, Lipk, Pkia, Pbk, Adcy2, Foxa3,
Slc22a3, Smim24, Doc2b, Tnfrsf10b, Srl, Skap1, Vwc2l, Nipal2, Erc1, Chrm2, Otx1, Lnx1, Ddi1, Atf3, Pitx3, Adamts5, Shc3, Hhip, Cnbd1, Rnf183, Hs3st5, Syt1, Dpt, Acot12, Hsd17b3,
B3galt1, Magea6, Gucy1a1, Osm, Klhl31, Snca, Zbtb7c, Gcm1, Susd5, Isg20, Kcnip4, Chrna6, Pcsk1n, Pcdha7, Gal3st3, Ccser1, Hmgcll1, Cfhr1, Bambi, Dchs2, Srebf1, Ezhip, Vav3, Hoxd11, Wdr72,
Sez6l, Frmpd2, Cttnbp2, Kcnc1, Slc37a1, Prdm6, Hgd, Barhl2, Adap1, Cenpf, Tbr1, Cntn1, Itga2, Ripor2, Arpp21, Rab27b, Tfb2m, Adcyap1, Adamts19, Samd5, Oprl1, Kcnd2, Syce3, Cldn22, Krtap11-1,
Adgrf5, Agmo, Acan, Galnt13, Icam2, Atp8b4, Pla2r1, Cdh18, Fstl5, Lhx8, Rbbp8, Rapgef5, Adamts20, Btla, Snx10, Ifi27l2b, Pcdha8, Enpep, Rxfp2, Spag17, Nkx2-6, Insig1, Cux2, Muc15, Tnxb,
Hoxb5, Tmem196, Lratd1, Gdf10, G0s2, Tm4sf1, Nell2, Satl1, Pcsk1, Xkr7, Hpca, Cpne4, C1qtnf7, Krtap8-1, Stmnd1, Dner, Aurkc, Macrod2, Tec, Nkain1, Ccdc141, Cntn5, Disp3, Trim47, N4bp3,
Snap91, Ttc29, Rgs17, Myot, Gabrg1, Ctcfl, Hand2, Tns3, Kcns2, Tinagl1, Prima1, Mfap4, Asic2, Serpinf2, Pik3c2g, Ryr3, Gzmm, Pcdha11, St6gal2, Shisa6, Kcnj9, Hpd, Stk32b, Kctd4, Syndig1l,
Nts, Ermn, St6galnac5, Pcdha6, Lipc, Zfp57, Nrg3, Fgf13, Kank4, Pcdhac2, Camkv, Cd200r3, Hsd17b13, Dkk4, Cplx1, Lrrtm1, Adrb2, Shd, Dhrs2, Lgsn, Fabp3, Trim9, Esr1, Csmd3, Fut9,
Myof, Trim55, Nav2, Emid1, Rasgrp3, Olfml3, Arhgef16, Papolb, Slc6a13, Clcn1, Chga, Osbpl10, Nptxr, Rxfp3, Mgat4a, Fgf1, Syt5, Msra, Csmd1, Pde3b, Hrh2, Hoxc13, Astn1, Slco1c1, Asxl3,
Myo18b, Nr1h3, Myct1, Tspan12, Ak5, Morc1, Unc13c, Msr1, Tcap, Npc1l1, Cdrt4, St6galnac3, Krtap7-1, Iqsec3, Celf4, Ldlr, Misp, Jakmip2, Pah, Dmtn, Cbln2, Arhgdib, Klhl13, Grik2, Gpr152,
Pou4f2, Phyhipl, Dlx5, Mcm10, Abi3bp, Chst8, Crlf1, Gabrb3, Tmem71, Map1b, Heyl, Rarres2, Scn1a, Slc24a4, Brinp2, Unc5d, Ptprz1, Kcnma1, Tmem87a, Gpsm3, Hoxa11, Unc119b, Irs4, Lipg, Vwde,
Robo3, Efna1, Kcna4, Nebl, Gpr157, Ctnnd2, Rgs6, Srgap1, Ldhc, Frmd7, Kcnn2, Lcp1, Foxp2, Tshz2, Cdh20, Kcnh5, Mest, Sfrp4, Tmem132b, Hoxb7, Dach1, Actl6b, P3h2, Syp, Txnip,
Lsmem1, Gk2, Sox2, Rassf9, Spacdr, Gabra1, Lbx2, Tacr3, Gria1, Aqp4, Svop, Wnk2, Gucy1b1, Hoxb6, Cela2a, Kcnb2, Cdh12, Dysf, Rarres1, Fads1, Elmod1, Cbln4, Sp9, Hey2, Rgmb,
Ccl25, Clec14a, Robo2, Slc15a5, Pyy, Ankrd45, Bmp3, Myl1, Majin, Cldn24, Dclk2, Chgb, Gfra2, Adora2a, Isx, Ptn, Surf1, Lmx1a, Tekt1, Ryr2, Cfap61, Aoc3, Npffr2, Spmip9

Gene list: Genes Changed In HD Vs Control Fibroblast-Derived Neurons GSE84013
Study: GSE84013
